Gene set: LJP006 HME1 3H-AZD-5438-10
Species: Homo sapiens
Database: Enrichr library LINCS L1000 Chem Pert
Set type: genes differentially expressed after treatment with a drug or compound
Resource: https://clue.io/

Up-regulated or higher (63):
ADCY7 ADGRF5 AEBP1 ASNS BCAT1 BEX3 BLNK CD47 CEP57 CETN3 CFH CHEK2 CHKB CHMP5 COMP CSRP2 CST6 CYFIP2 CYP51A1 DNAJC12 EFEMP1 EPCAM FIG4 GNPTAB GUSBP3
H2BC21 HLA-DQA1 IFI6 KRT18 LAMB2 LANCL1 LAP3 LIMCH1 NBEA NLRP2 NMU NR2F2 NRP1 NUPR1 OSBPL9 PAPSS2 PCSK6 PEG10 PLCB4 PLS3 PPT1 PRKACB PSPH QPRT RFX5
RPS6KA2 SCARB2 SCD SCNN1A SEMA3C SERPINE2 SGCE SLC12A2 THBS2 TMEM45A TMSB15A UNC13B XPOT

Down-regulated or lower (163):
ABL1, ADM, ADO, ANGPTL4, ANPEP, ARF6, AURKA, BAG3, BAG5, BHLHE40, BMP2, BTG1, BTG2, CANT1, CBLB, CCNF, CD24, CDC25A, CDC42EP4, CDCA4, CDKN1B, CEBPB, CHERP, CHIC2, CHST2,
CKS2, CLP1, CRIP1, CXCL3, CXCL8, DDIT4, DNAJB1, DUSP1, DUSP4, DUSP5, DUSP6, DYRK3, EHD1, EIF5, ELF1, ELL2, ETS2, FASTKD5, FEM1C, FEZ1, FHL2, FOSL1, FOSL2, FZD7, GADD45A,
GADD45B, GCLM, GEM, GSPT2, HAS2, HBEGF, HES1, HILPDA, HMOX1, HOXA5, HSPH1, ICAM1, IER2, IER5, INSIG1, IRS2, ISG20, JMJD6, JUN, JUNB, JUND, KCNE4, KEAP1, KLF10, KRT14,
KRT5, KRT6B, LDLR, LIF, MAD2L1BP, MAFB, MAFF, MAPK6, MARCKS, MAT2A, MCL1, MYC, NAMPT, NFIL3, NFKBIA, NGDN, NRIP1, NUP62, NUP98, NXT1, PDGFA, PELO, PER2, PFKFB3, PHLDA1,
PLAGL2, PLIN2, PLPP3, PPIF, PTX3, RBM15, RBM34, RGS2, RHOB, RND1, RPP38, RRAS2, S100A12, SCGB1D2, SCGB2A1, SCGB2A2, SDC4, SERPINB2, SERTAD2, SFN, SGK1, SLC19A2, SLC20A1, SLC30A1, SLC5A3,
SMAD7, SMOX, SOCS3, SOD2, SOX4, SOX9, SPP1, SPRY2, SRC, SUV39H1, TENT5A, TEX10, TF, TFF1, TFF3, TGFBR3, TGIF1, TICAM1, TIPARP, TJP2, TM4SF1, TMEM70, TNFAIP3, TNFRSF1A, TSC22D2,
UAP1, VEGFA, WEE1, XBP1, XIST, YTHDF1, ZFAND5, ZFP36, ZFP36L1, ZFP36L2, ZMIZ1, ZNF189, ZNF207
